# PRKCB knockdown 96h HEPG2

Organism: Homo sapiens
Source: Enrichr library L1000 Kinase and GPCR Perturbations
Set type: genes differentially expressed after knockdown, knockout, mutation or overexpression of the named gene
Resource: https://clue.io/

Up-regulated or higher (300):
AANAT, ABCA5, ADAM20, ADAM5, ADAMTS20, ADCY10, ADGB, ADGRV1, ADRA1A, ADTRP, AFF3, AGBL3, AGPAT4, ANKRD26, ANKRD34C, ANP32CP, APOC2, ARL15, ASMTL-AS1, ATF7IP, ATP2B3, B3GALT5, BACE2, BBS7, BCL2,
BCL7A, C8G, CAMK1G, CCDC144A, CCDC177, CCR2, CD14, CDADC1, CDK20, CDK3, CDY1, CETN1, CFAP43, CHODL, CHRND, CIB2, CLCA3P, CLEC16A, CLEC4A, CNNM2, CNR2, COL9A1, CPEB3, CROCC, CSRP2,
CYP2D6, CYSLTR1, DESI1, DGCR2, DGKB, DIAPH2-AS1, DIAPH3, DKFZP434C153, DLGAP1, DLGAP2, DMC1, DNAJC4, DOK3, DRICH1, DUSP21, EDC3, EFCAB11, EFNA5, ELOA2, EPB41L4A, EPHA3, EPHB2, ERCC4, ESS2, FAM135A,
FAM204A, FARP2, FCF1, FKBP8, FLJ20712, FLJ21369, FOXI1, FRMPD4, GALR1, GALR2, GATA2, GFM1, GFRA3, GGCX, GIT2, GLRA3, GOLGA6A, GPR85, GPX5, GRIN2A, GRIN2B, GRM5, GRM6, GSTCD, GUCY1B2,
H2BC17, HECW1, HINFP, HNRNPA3P1, HOXA3, HRK, HSD17B6, HSD3B2, HSPB6, HTR1B, IFNA8, IFNW1, IFT54, IL5RA, IMPG2, KALRN, KCNG1, KCNS1, KCNV1, KDM8, KIAA1654, KIZ, KLF8, KLHDC2, KLRG1,
KRAS, KRT4, KRTAP4-7, KRTAP9-9, LGALS13, LMAN1L, LOC100093698, LOC100130331, LOC100131298, LOC100505960, LOC51145, LPAR4, LRRC37A4P, LRRN2, LRRTM4, LUZP4, MAGEB3, MAGEB4, MAGIX, MAP3K20, MAPKAPK5-AS1, MASP2, MC2R, MCF2L2, MCRS1,
MED14, MED31, MGC13053, MGC4859, MNAT1, MS4A2, MSH4, MSMB, MTAP, MTMR7, MTNR1B, MUC1, MYL4, N4BP2L2-IT2, NAA40, NACA, NCAM2, NCKIPSD, NEU3, NEUROD6, NIPSNAP3B, NMBR, NOS1, NOX3, NPY6RP,
NR2C1, NXPH4, NYX, OMP, ONECUT1, OR1A1, OR1A2, OR1E1, OR2F2, OR52A1, OR7C2, OR7E87P, PAH, PAPOLB, PCDHGB5, PDE12, PDE6C, PDPR, PHAF1, PHC3, PI4K2A, PIN4, PITPNM3, PKD1L1-AS1, PLA2G2A,
PLA2G2F, PLA2R1, PLAAT2, PMCHL1, PMS2P4, POLR1E, PPBPP2, PPEF2, PPP5C, PRMT8, PRO2012, PRPS1L1, PRUNE1, PRY, PSG3, PSMC5, PSMD5, PTPN22, PTPRJ, PTTG2, PUF60, PYHIN1, RAB28, RANBP10, RAPSN,
RARS2, RASGRF1, RBMY2FP, RFPL1, RNASEH2B, RNF41, RPH3A, RPS2P45, RSF1, RSPH6A, SAA3P, SCUBE3, SHH, SIRT5, SLC1A3, SLC22A14, SLC4A10, SORCS3, SPAM1, SPATA31F2P, SRGAP3, SRSF8, SSTR4, SULT2A1, SUSD5,
SYCP1, TAS2R10, TAS2R14, TBX10, TBX5, TBX6, TBXA2R, TESPA1, TEX12, TEX14, TEX15, THAP3, THRA, TIAM2, TIMM8A, TMEM259, TMEM267, TNFRSF9, TNFSF18, TNNI3, TNNI3K, TP63, TREX2, TRIM5, TRIP6,
TRMT9B, TRPC4, TRPC5, TSHZ2, TTC12, TXLNG, USP29, UTS2, VENTXP1, WDR62, YWHAH-AS1, ZC3H14, ZDHHC8BP, ZNF208, ZNF225, ZNF287, ZNF355P, ZNF674, ZNF682, ZNF695, ZNF770, ZNF80, ZNF81, ZNF839, ZSWIM1

Down-regulated or lower (300):
AAGAB, ABCA8, ABCC8, ACD, ADNP2, AEN, AK1, ANXA13, AP3S2, APBA3, APBB1, APC2, ARIH2, ARMCX4, ARMCX6, ASAP1-IT1, ASB13, ASCL1, ASIC3, ASL, ASPA, ASTN2, ATMIN, ATP13A2, ATP1B1,
ATP1B3, ATP6V0B, BAHD1, BANP, BET1L, BFAR, BICDL1, BLTP2, BMI1, C2CD5, CAPN7, CARD10, CBL, CCDC40, CCDC93, CCND3, CCNF, CCRL2, CCT8L2, CD58, CDC42, CDK16, CDK4, CHRNE, CHST15,
CLCN2, CLK4, CLTB, CNOT9, COQ2, COX11, CRBN, CRYBA2, CRYGD, CT62, CTTN, CUX1, CYTH3, DAG1, DBH, DDX56, DELE1, DGKQ, DGKZ, DLL3, DLX6, DMAC2L, DMTF1, DPM2, DPYSL2,
DSP, ECE1, ECE2, EIF3J, EIF4E2, EIF4EBP2, ENTPD2, ENTPD4, ENTR1, EPCAM, ERVMER34-1, ESPN, EVPL, EXOC7, EXOSC2, FAM171A1, FAM182A, FAM66D, FHL5, FN1, FOLR2, FOXC2, FOXL1, FRS3, FUT8,
GAB1, GAPDH, GCNT2, GFPT1, GHR, GNAS, GOSR1, GPD2, GPR37L1, GRIK5, GTF2E1, HCN2, HIF1A, HLCS, HNF1A, HSPG2, HTR6, HTR7, ING1, INPP5K, INSL6, INSM1, IRX4, IST1, ITCH,
ITGB5, ITSN2, JPT2, KIF5C, KRT8P12, L2HGDH, LAMB2, LINC00312, LOC100507630, LOC644450, LRP8, LRRC75B, MAPK11, MAPK1IP1L, MAPKAPK5, MDFI, MINDY2, MPZL1, MRM1, MRPS11, MRPS12, MRTFA, MTDH, MVP, MYB,
MYOD1, NAGLU, NAP1L1, NBR1, NCAPG2, NEU2, NF2, NKX2-8, NPTXR, NUMB, OSBPL10, OXA1L, P3H1, PACS1, PAK2, PBRM1, PDCD1LG2, PDE1A, PEX6, PHF2, PHLDA1, PIDD1, PIERCE1, PIK3R4, PLEK2,
PLXNB3, PPARG, PPAT, PPIP5K1, PPP1R14B, PRDM8, PROS1, PSEN2, PSMD11, PSPN, PTPN12, PVR, PXMP2, QPCTL, RAB27B, RABGGTA, RABIF, RALGAPA1, RALGAPB, RASA1, RBMS2, RECQL5, RERE, RERGL, RETREG3,
RHOF, RNF111, RNF8, RNFT1, ROS1, RPL41, RPLP0, RPP38, RPS13, RPS15A, RPS18, RPS23, RRP8, S100A13, S100A3, SAP30L, SARAF, SDHB, SELL, SEMA3B, SEPTIN7, SET, SFI1, SHBG, SKAP2,
SLC19A2, SLC22A8, SLC26A1, SLC37A4, SLC38A12, SLC5A2, SLC7A6, SLC9D1, SMARCC1, SNAPC5, SNX6, SON, SPDL1, SRP54, SRSF3, SS18, SSNA1, ST3GAL2, STAG2, STAT3, STK16, STXBP2, SULT4A1, SUPT16H, SUPT20H,
TAOK2, TBL1Y, TGFBRAP1, THAP11, THRAP3, THTPA, TIAL1, TJP2, TMEM184C, TMEM50A, TOLLIP, TOR1A, TPCN1, TRAM2, TRIB1, TRIM37, TRIP4, TRPC1, TSC22D2, TSFM, TTC4, TTLL3, TUBA1C, TUSC2, TVP23B,
UBA3, UFM1, UNC119B, USP1, USP6, USPL1, WAC, WDCP, WDR11, WDR41, WDR55, WEE1, YEATS2, YTHDF2, ZBTB5, ZCCHC14, ZDHHC3, ZFHX2, ZFTA, ZMPSTE24, ZNF276, ZNF358, ZNF443, ZNF764, ZWILCH
